# LJP006 MDAMB231 3H-linifanib-10

Organism: Homo sapiens
Source: Enrichr library LINCS L1000 Chem Pert
Set type: genes differentially expressed after treatment with a drug or compound
Resource: https://clue.io/

Up-regulated or higher (45):
ABAT, AKR1C1, ALDH5A1, ASS1, C3, CD59, CDH1, COL1A2, COL3A1, CORO1A, DCN, ENPP2, FABP1, FRZB, GDPD5, GPD1L, GRB14, ID1, ID3, ID4, IFITM1, ITM2C, KRT17, KRT5, LGR5,
MEF2C, MMP9, MUC16, NFIL3, NLGN4X, NPTX2, PADI2, PAPSS1, PERP, PLAGL1, PRKACB, RCAN2, REEP1, S100P, SEL1L3, SLC27A2, SPOCK2, ST6GALNAC2, THY1, TSPAN7

Down-regulated or lower (56):
SLC5A3, DNAJB1, NAV3, ARID4B, MAFB, BMP4, INSIG1, SERPINB2, JMJD6, TIPARP, CCNF, SMAD3, FABP7, DUSP10, ARL4C, SUV39H1, CHIC2, SLC20A1, SESN1, SERTAD2, ADRB2, EHD1, ADO, FOXO3, DDIT4,
CDCA4, WEE1, STC2, NRIP1, ARL4A, HMGA2, CDC25A, RPP38, KLK11, NKX3-1, FOSL1, NRG1, RPL36, DKK1, TNPO1, YTHDF1, PTPRO, TSC22D2, ZNF22, NUP62, NOTCH2NLA, GRB10, SCGB2A2, PHLDA1, IRS2,
GSPT2, DEFB1, JADE2, EIF5, SACS, DUSP4
